Gene set: LJP005 MDAMB231 3H-torin-2-0.37
Species: Homo sapiens
Database: Enrichr library LINCS L1000 Chem Pert
Set type: genes differentially expressed after treatment with a drug or compound
Resource: https://clue.io/

Up-regulated or higher (26):
RHOQ, STC1, FOXO3, PLPP3, ARL4C, CBLB, S100A2, NPC1, ABCA1, NR4A2, GEM, ZNF331, IGHD, TCIM, VEGFA, CYBA, GPM6B, RGS1, NR1D2, GADD45B, KLHL21, NAMPT, TGFBR3, ZIC1, TXNIP,
EDNRB

Down-regulated or lower (37):
- ADO (2-aminoethanethiol dioxygenase)
- ASS1 (argininosuccinate synthase 1)
- AZGP1 (alpha-2-glycoprotein 1, zinc-binding)
- BEX3 (brain expressed X-linked 3)
- C1orf115 (chromosome 1 open reading frame 115)
- C3 (complement C3)
- CALD1 (caldesmon 1)
- CCN1 (cellular communication network factor 1)
- CCND1 (cyclin D1)
- CDC25A (cell division cycle 25A)
- CFB (complement factor B)
- COL1A1 (collagen type I alpha 1 chain)
- COL1A2 (collagen type I alpha 2 chain)
- COL3A1 (collagen type III alpha 1 chain)
- CXADR (CXADR cell adhesion molecule)
- DPYSL3 (dihydropyrimidinase like 3)
- FN1 (fibronectin 1)
- FSTL1 (follistatin like 1)
- GOLM1 (golgi membrane protein 1)
- GSTM3 (glutathione S-transferase mu 3)
- IGFBP2 (insulin like growth factor binding protein 2)
- ITM2A (integral membrane protein 2A)
- KLK10 (kallikrein related peptidase 10)
- KRT18 (keratin 18)
- LAPTM4B (lysosomal protein transmembrane 4 beta)
- LYZ (lysozyme)
- MS4A3 (membrane spanning 4-domains A3)
- NNMT (nicotinamide N-methyltransferase)
- POLR2L (RNA polymerase II, I and III subunit L)
- RAD23B (RAD23 nucleotide excision repair protein B)
- RRS1 (regulator of ribosome synthesis 1)
- SHTN1 (shootin 1)
- SLC16A3 (solute carrier family 16 member 3)
- SPARC (secreted protein acidic and cysteine rich)
- SPP1 (secreted phosphoprotein 1)
- TACSTD2 (tumor associated calcium signal transducer 2)
- TRAPPC3 (trafficking protein particle complex subunit 3)
